Gene list: CRCGN015_MCF10A.WT.HP_24H:D02
Species: Homo sapiens
Database: Harmonizome dataset Carcinogenome Chemical Perturbation Carcinogenicity Signatures
Description: serotonin 33.33 um perturbation at 24 h in MCF10A.WT.HP (Carcinogenome)
Set type: small molecule perturbation
Association: gene-small molecule perturbation associations by differential expression of gene following small molecule perturbation
Measurement: gene expression by L1000 assay

Increased expression (18):
- SPAG4 (sperm associated antigen 4)
- COMP (cartilage oligomeric matrix protein)
- SLC25A14 (solute carrier family 25 member 14)
- UBQLN2 (ubiquilin 2)
- PAF1 (PAF1 component of Paf1/RNA polymerase II complex)
- IGHMBP2 (immunoglobulin mu DNA binding protein 2)
- ZW10 (zw10 kinetochore protein)
- FOS (Fos proto-oncogene, AP-1 transcription factor subunit)
- NR1H2 (nuclear receptor subfamily 1 group H member 2)
- UCMA (upper zone of growth plate and cartilage matrix associated)
- CGRRF1 (cell growth regulator with ring finger domain 1)
- MRPL11 (mitochondrial ribosomal protein L11)
- SLC27A3 (solute carrier family 27 member 3)
- ACVR2B (activin A receptor type 2B)
- RRP9 (ribosomal RNA processing 9, U3 small nucleolar RNA binding protein)
- COL11A1 (collagen type XI alpha 1 chain)
- SLC25A13 (solute carrier family 25 member 13)
- GUCY1A1 (guanylate cyclase 1 soluble subunit alpha 1)

Decreased expression (22):
PSMB8 CD81 DHRS7 FASTKD5 RNF167 NPDC1 NSDHL ZDHHC6 XPNPEP1 GDF15 MSN RBM34 VPS28 TRIM9 CARMIL1 ALDH7A1 TOMM20 MSMO1 USP6NL SHOC2 CXCL5 TRAF5
